Organism: Homo sapiens
Source: Harmonizome dataset LINCS L1000 CMAP CRISPR Knockout Consensus Signatures
Set type: gene perturbation
Association: gene-gene associations by differential expression of gene A following perturbation of gene B
Measurement: gene expression by L1000 assay

Increased expression (250):
RAMP1, HOPX, DHDDS, RGS10, RELB, MMP7, CASP10, SELL, COQ8A, MAP7, ANOS1, MOXD1, KRT7, CST1, GNAS, RNASE6, RUBCNL, PHLDA2, DIPK1A, LEFTY1, AOC1, RPL36, CXCL5, CD1E, SALL1,
SSR3, GFAP, PACSIN3, RNASET2, GREB1, TCIM, H1-2, NEBL, SLC15A2, EMX2, NRCAM, QPCT, FYB1, PODXL, NEDD9, ESR1, CTSH, MLLT3, PER2, SAT1, HS2ST1, HDAC9, LY75, LGR5, IFI6,
S100A10, SLC39A8, PRAME, SCGB2A1, CNR1, EDN3, SNHG32, FABP7, DDIT3, CYP1B1, AMIGO2, AQP4, DNAJC12, TJP2, DAPK1, PLN, GPM6A, NME4, TRAF5, LCP1, CRIP1, MS4A6A, SERPINA3, BHLHE41, MAN1C1,
PMEPA1, RASSF2, PROM1, CEMIP, FNBP1, KCNN2, TSPYL5, GABRP, NVL, CCL18, LEF1, BID, PSAT1, TXNDC9, TRAT1, SLC47A1, CD3D, LTF, ACYP2, GPRC5A, PDLIM3, DES, TNFRSF10B, PTPRO, FAM171A1,
RFTN1, YTHDF1, CMAHP, ADPRM, PPA1, METRN, SELENOF, TNFSF4, HGD, WASHC4, LAMP5, TNFAIP2, MLPH, DKK1, AHCY, ACOX2, SLC5A6, AGR2, HSPA8, GNA14, SERPINA1, CYP24A1, ZNF589, CAMK2N1, MYBPC1,
ISG15, TFDP2, TOMM20, SINHCAF, STK26, GMFG, CD1A, ICAM2, CDC42EP3, PON3, HNMT, TESC, IGFBP1, TSHR, HSPB8, DPH5, TACSTD2, ARPC3, AIF1, TSPAN8, LAMC2, MYB, PSMB4, HLA-DMB, FAM30A,
CSGALNACT1, GSTO1, CPM, SELPLG, UXT, SPAG16, OPHN1, DENND2D, RRAS, GNLY, ITM2A, DRC9, GATA3, CHI3L2, CUX2, ADH5, CERS6, LIMS1, PPP1CB, CDC42SE1, PAGE4, CD38, MAL, GIMAP6, TMEM158,
SAMD4A, ARHGAP6, ERGIC2, KYNU, TBCA, USP18, BATF3, LGALS9, PGAP3, CHGB, COX5A, SLC1A1, PRKCQ, PLCH1, COX7A2L, MFNG, PSMA5, ESD, CHST7, FCGR2A, COX7A2, CTNNA2, THEMIS2, ANXA4, TRPS1,
IGFBP2, SLA, ABCG2, SERINC5, IER5, CCND2, ATP5MC2, RPL13, RPL14, ARPC5, NDP, DMD, PCSK1, NDUFB5, RMND1, CCNB1, TDG, PARP8, MNAT1, RNF114, CNPY3, FAR2, FZD5, IRS1, CCNB1IP1,
BAX, EAF2, SRPRB, PECR, KLHL23, OLR1, DNAAF11, TNFRSF17, CHST2, DDR2, NPM1, RAB25, PALLD, NSA2, STC1, RPS14P3, PREB, OAS1, MYO1C, GUCY2C, GATC, MATN3, SLC7A7, LIPG, OSR2

Decreased expression (248):
FABP4 PEG10 AZGP1 GSTA1 CD36 ALDH1A3 SIRT3 SLIT2 GPX3 AKR1C2 AKR1B10 TCN1 CRABP2 SUPV3L1 TIMP3 MMP2 PDGFD LOX CA2 G0S2 AKR1C1 PRDX2 PTN SELENOP IGFBP6
C1R CPE SGCE RHOBTB3 KRT14 AUTS2 ID4 HMGCS2 GNA11 PLK2 SFRP1 CTSG CXCL12 STC2 LGALS3BP CFD ZNF91 IGFBP5 SERPINB5 SOX9 SNX7 SELENBP1 MAPK13 GATM BRD4
STK10 PLAT PIP SERPINB3 GOLGA8A CNN3 BMP2 GAREM1 PLIN2 H1-0 FLRT2 ELN PXDN DHCR24 MXI1 TMT1A TBC1D9 ARG1 TMEM45A RAP2A ANKS1A CCDC92 TMEM14A ALB FHOD3
CFH HSD17B2 TBC1D16 ZFHX4 TECR BLTP2 TPBG SLC6A8 WASF1 FBLN1 GPC3 KLF9 RYBP APOB UAP1 SLC27A3 NAV3 C1S SOD3 IMPA2 ZDHHC13 CBS SLC18A1 ALG8 CYB5A
JCHAIN MFAP4 IFRD2 PRKAR2B AZU1 KRAS FIS1 ATP1A1 FZD6 DHRS1 CLCA2 BST2 THBD PDE2A NDRG1 ATP7A MET PPP2R5E ELANE SLC26A2 KLK5 AQP1 ANPEP SLC7A8 ZNF331
ZNF395 WWC3 SST CHN1 RNPS1 SOX11 FBN1 MELK CRISP3 EPB41L3 CFDP1 CILP BTG3 G3BP1 REC8 COL6A1 YIPF6 CITED2 SPRY2 PDGFRL HSPA9 FMO2 HOXC6 ISYNA1 PCK1
NDE1 NKX3-1 SPRR2B SLPI TCF4 ANGPTL2 TGM1 SIRPA ARHGEF5 GSTM3 COL6A2 RGL1 VTCN1 FGFR1 PLIN1 KLF5 LRRC15 KRT17 RARRES2 DYNC1LI2 GBA1LP SEH1L GLS PCOLCE KDM3B
ID1 EFNB2 ARPC1A SASH1 BPIFA1 NKTR EMP2 DNAJB2 MT1X AKAP12 GRP RPA3 MGAT4B FOXD1 ARL6IP1 DHRS11 PENK NUDT3 HILPDA NFIC BICC1 ACADVL PKM LEPROT HNRNPAB
PDP1 AURKB PFKFB3 LYPD1 NEO1 GAS1 PHLDA1 USP21 PDZK1IP1 DYNLRB1 HYOU1 SERPINB8 ACKR3 KRT23 SYNE2 NR4A2 BTG1 AK1 NGFR TUBA4A PAK1 TOMM34 HACD3 PFDN2 PIM1
PPP1R15A KRT1 SYNM EXT1 TP63 NSG1 BDKRB1 PPP2CA VEGFC PER1 EIF4G3 SVEP1 PFKM IARS2 FABP5 MRC2 NES SPRY1 TMEM260 SOX10 FOXF1 AKR1C3 PJA1

Gene list: GJA1
gap junction protein, alpha 1, 43kDa. This gene is a member of the connexin gene family. The encoded protein is a component of gap junctions, which are composed of arrays of intercellular channels that provide a route for the diffusion of low molecular weight materials from cell to cell. The encoded protein is the major protein of gap junctions in the heart that are thought to have a crucial role in the synchronized contraction of the heart and in embryonic development. A related intronless pseudogene has been mapped to chromosome 5. Mutations in this gene have been associated with oculodentodigital dysplasia, autosomal recessive craniometaphyseal dysplasia and heart malformations. [provided by RefSeq, May 2014] (NCBI Entrez Gene Database, 2697)
Link: https://ncbi.nlm.nih.gov/gene/2697
